Set: WIPI2
Organism: Homo sapiens
Source: Harmonizome dataset CM4AI KOLF21J CRISPRi Gene Perturbation Atlas
Set type: gene perturbation
Association: gene-gene perturbation associations by differential expression of gene A following perturbation of gene B
Measurement: gene expression by RNA-seq
WD repeat domain, phosphoinositide interacting 2. WD40 repeat proteins are key components of many essential biologic functions. They regulate the assembly of multiprotein complexes by presenting a beta-propeller platform for simultaneous and reversible protein-protein interactions. Members of the WIPI subfamily of WD40 repeat proteins, such as WIPI2, have a 7-bladed propeller structure and contain a conserved motif for interaction with phospholipids (Proikas-Cezanne et al., 2004 [PubMed 15602573]).[supplied by OMIM, Mar 2008] (NCBI Entrez Gene Database, 26100)

Increased expression (325):
ADCK5, ZNF703, MYLK3, SHC2, CAPN11, C1orf53, ZNF404, ASB2, TMPRSS11D, MAMSTR, TTLL11, GDF5, KLHL34, C5AR1, SLC12A1, ADM5, LYG2, CORIN, SMPD3, PGM5, TMEM61, SLCO1B1, FLACC1, AXDND1, RBM46,
ARC, CHRNA4, TMEM121, ZNF233, CC2D2B, ALPK2, BRINP3, PHKG1, FAM90A1, BTLA, HYAL3, PCDHB4, GRXCR2, TNFSF15, AZGP1, ZBTB42, AIFM3, OR2J3, DSG3, CCL5, MYRF, SFTPD, GAD2, PNLDC1, SPAG6,
PANO1, CNTN2, IL23R, SCIN, HIGD1C, WFDC13, DCST1, GPRASP1, SSPN, ZFP36, C12orf42, RPH3A, CACNG1, CCDC38, ACADL, HIPK4, HYPK, BFSP2, SLC37A2, PRDM16, RASSF6, BMP1, HLA-DPA1, SPX, MYL4,
YY2, CSNK2A2IP, HEY1, POM121L2, DPP7, SLC2A8, PCP4L1, KHDC1L, TBC1D9, SLC22A1, OOSP1, ABHD15, VCX3A, SBSN, SEMA4F, TRPC7, PNLIPRP1, TNS1-AS1, DEFB109B, NPIPA6, C1orf202, LOC122526780, CFAP90, PIERCE2, NIBAN3,
CES4A, BGN, RAG2, OPRM1, CACNG2, OVOL1, GJD2, HRH4, AGTR1, LRRD1, CEMP1, SLC5A4, FAM167B, SCRG1, CDH6, JAG2, BSND, SPAM1, SPINK1, HLF, ZNF853, LOX, PRR4, C1QTNF1, SEMA3B,
SLC9A2, MC1R, C1orf162, CKM, PEX12, PCDHA3, SMPDL3A, TBX22, SYCP1, PON3, GFI1B, GOLGA6B, LAIR1, HKDC1, HSD17B8, FIBIN, EMP1, C22orf42, RRH, COMP, TEX19, LIME1, LIN7B, WFDC6, SLC7A9,
RSAD2, TCEA3, CLDN34, CDC20B, TNR, FATE1, LYG1, NUTM1, QNG1, ANKRD65, DNAJC12, LCN2, RNF225, ZCCHC18, MAGED4B, CD27, TMPPE, PFN4, NYX, KLHL17, WIF1, SERPINB5, PCDHAC1, PCDHAC2, SYT5,
TMEM255A, TXN2, ZGLP1, PLLP, KLK15, KLK3, SVOP, AVIL, CALR3, ITGA10, SPEF1, USP35, FGR, ITGB3, COL9A2, MAMDC4, STAB1, POU5F2, EPO, ABCA10, DCAF12L2, PRSS50, ADAP2, HSPB9, CPO,
NGFR, PTPN7, FADS6, NACAD, LAMP5, LST1, VAX2, RTN4RL1, ARGFX, TRAF3IP3, TGM7, TIMM17B, PCDHGA10, MGAT4A, SPRYD3, EYA2, PLP2, PLAGL2, FXYD7, CDAN1, LDLRAD2, CIZ1, LYPD6, TRMT13, LAT2,
TEDC2, TNS1, EMSY, CHRM5, CTDSP1, LOXL3, CDKN1B, POGK, SLC16A9, RYBP, RAB3IP, SRSF3, ACRV1, ZFP90, NPC2, PRTFDC1, RUMY3, TTF2, TNNT2, NUCKS1, DUSP1, LRRC8E, PCSK4, SLC47A1, BAHD1,
SLC52A3, NOS3, CIDEB, LYSMD1, USP30, NEMP2, TRPC3, NXNL2, SOX8, H2BC7, BCO2, NLRC5, LRRC45, SSH1, CIAPIN1, FOS, HBEGF, PCNX4, RPLP2, SERPINB1, KPNA1, TEX9, DDX39A, RFC5, SP4,
CDKAL1, RTL8A, TBC1D22B, LURAP1, UQCR11, EFR3A, DGKZ, SUGP1, NRCAM, TM7SF2, ACYP1, ZNF600, CALCOCO2, TARBP2, ASPHD2, H2BC15, ENO1, PEX2, HNRNPR, E2F5, FBN2, ZC3H18, SH3YL1, NCAPD3, EI24,
SALL3, VWA8, ZDHHC23, NDFIP1, ZNF665, LAMB2, HACL2, CCDC186, NPIPB13, ANGPT1, VTI1B, VHL, WTAP, LRRC69, SEMA6B, APOL2, ZNF593, ZNF134, ZDHHC3, DISP3, HLA-E, CDC14A, SCNN1A, FAM193A, LATS1

Decreased expression (172):
RSPH3, PARM1, PRDM11, SYT13, CPT1B, GREB1L, RASL12, FAM20C, DUSP7, SMAD6, ELF3, FGF14, EIF3C, STBD1, RASD2, FBXW12, C1QTNF7, LRTM1, BLOC1S3, UNC80, BTBD18, RNF212B, DNAH7, MYT1L, PTP4A3,
SLC25A28, ZXDB, PLIN5, DCST2, POPDC1, CTU1, KCNK10, TINAGL1, SULT1A2, EPHA8, KISS1R, PCDH19, LHX8, CALY, MANEAL, OPTC, RGPD8, ENO3, EFNB1, ABCB5, ZNF527, HFE, CDH12, TMEM196, CBX4,
HSD17B6, CCDC184, HACD4, TRDN, SLC22A4, COL16A1, GLIS3, FIGNL1, AADAT, AGPAT3, CD44, TUBB3, TAF10, EEF2KMT, PHKG2, SMIM15, CD40, IKBKB, KIAA1217, H2AC4, ARMC9, ZSCAN25, CCN2, H3C11, MRGPRF,
LRMDA, CIART, CLIC6, ZFP64, ZNF594, HAUS2, FST, METTL27, TMEM35A, KDM5A, RNF5, UCHL3, VDAC2, WIPI2, RALA, BORCS5, DHFR, CEP89, FGF12, RNF114, CCDC71L, ZKSCAN7, GPR155, CNNM1, COQ8A,
PPP2R1B, AFG2A, RLIM, PHB2, CBLC, SLC39A13, THBS3, MAIP1, CDC42EP3, H4C3, CCM2L, RPL8, COX6B1, HLA-DOA, SUSD3, ACAD8, TRIM33, GUF1, PKD2, ZNF287, RNF111, BTN2A2, PROM2, TMED3, NANOGP8,
SLC41A2, CHGB, CDK5RAP3, H3-3A, PPP1R1C, DPP4, ABI1, PLD3, EXD3, NSA2, UBA2, RPL32, RBBP4, ATP5F1C, EPHA1, FASN, HIP1R, TRMT10C, BRD3OS, EPHA2, ADGRA3, PIK3AP1, PLXNA3, ZNF148, EVC2,
CKS2, EFHC1, C5orf15, ETS2, GABPB1, FAM76B, ZNF674, CNTN1, KIAA0825, OTX2, MAPK7, L2HGDH, CRTC3, FAF1, GLI2, IQCE, ZNF182, CDK15, COX15, YIPF1, PRR11, PAK2
